Set: Fluvoxamine_NCI-H2347
Species: Homo sapiens
Database: Harmonizome dataset Tahoe Therapeutics Tahoe 100M Perturbation Atlas
Description: Fluvoxamine perturbation in NCI-H2347 cell line (Tahoe Therapeutics)
Set type: drug perturbation
Association: gene-drug perturbation associations by differential expression of gene following drug perturbation
Measurement: gene expression by RNA-seq

Increased expression (100):
NDRG1, FN1, ERO1A, FNDC3B, TSC22D2, HSPA5, TRIO, PLEC, HSP90B1, PGK1, GRB10, MYH9, NAMPT, PTK2, MARCHF6, LAMB3, KDM3A, HSP90AB1, DYRK1A, RNF145, RBPJ, FXR1, HNRNPH1, TOP1, UBA6,
NPEPPS, ARRDC3, FAM13A, ELL2, HIF1A, NPM1, DHX15, GPRC5A, TFG, ZNF292, EEF2, PPARD, KMT2E, RHEB, SLC2A1, RPL3, CALR, RBM39, USP3, MATR3, LDHA, ACTG1, RACK1, SLMAP, B4GALT5,
MAL2, RAD21, HNRNPA2B1, LRRFIP2, CDC73, DSCAM, TNIP1, UPP1, CTNNA1, CCNL1, EEF1A1, MAP4K4, HNRNPU, HNRNPD, VEGFA, NCKAP1, WAC, TXNRD1, PKM, UBR5, HNRNPDL, GARS1, FLNA, HNRNPA1, PPP2R2A,
GPBP1, ITGB1, DHX9, ELF3, KDM6A, RPL4, MAP4K5, NUP58, MBOAT2, PTP4A2, CTNNB1, DUSP10, SREK1, MXD1, IRF6, FHIP1A, MEF2A, CLIP4, YTHDC1, ZFAND3, NPTN, FLNB, G2E3, ADAM9, HOOK2

Decreased expression (100):
- ITGA2 (integrin subunit alpha 2)
- SAMD4A (sterile alpha motif domain containing 4A)
- GAPDH (glyceraldehyde-3-phosphate dehydrogenase)
- ZSWIM6 (zinc finger SWIM-type containing 6)
- PARP14 (poly(ADP-ribose) polymerase family member 14)
- FTL (ferritin light chain)
- EFNA5 (ephrin A5)
- LPP (LIM domain containing preferred translocation partner in lipoma)
- EXT1 (exostosin glycosyltransferase 1)
- LIMCH1 (LIM and calponin homology domains 1)
- ZBTB20 (zinc finger and BTB domain containing 20)
- TMSB10 (thymosin beta 10)
- ALCAM (activated leukocyte cell adhesion molecule)
- IFI16 (interferon gamma inducible protein 16)
- FBXO32 (F-box protein 32)
- HSP90AA1 (heat shock protein 90 alpha family class A member 1)
- IFI27 (interferon alpha inducible protein 27)
- MT2A (metallothionein 2A)
- RIGI (RNA sensor RIG-I)
- VCL (vinculin)
- SOX4 (SRY-box transcription factor 4)
- STAT1 (signal transducer and activator of transcription 1)
- GOLGB1 (golgin B1)
- S100A6 (S100 calcium binding protein A6)
- MAP1B (microtubule associated protein 1B)
- ARHGAP5 (Rho GTPase activating protein 5)
- ABL2 (ABL proto-oncogene 2, non-receptor tyrosine kinase)
- ZFP36L1 (ZFP36 like 1 zinc finger CCCH-type)
- MYO1E (myosin IE)
- MAML2 (mastermind like transcriptional coactivator 2)
- ARHGAP20 (Rho GTPase activating protein 20)
- DDX60L (DExD/H-box 60 like)
- PLSCR1 (phospholipid scramblase 1)
- ETV6 (ETS variant transcription factor 6)
- INPP4B (inositol polyphosphate-4-phosphatase type II B)
- MAP3K13 (mitogen-activated protein kinase kinase kinase 13)
- TTC3 (tetratricopeptide repeat domain 3)
- RASAL2 (RAS protein activator like 2)
- FNIP1 (folliculin interacting protein 1)
- MX2 (MX dynamin like GTPase 2)
- BLZF1 (basic leucine zipper nuclear factor 1)
- RPLP1 (ribosomal protein lateral stalk subunit P1)
- PPP2R3A (protein phosphatase 2 regulatory subunit B''alpha)
- EGFR (epidermal growth factor receptor)
- RAI14 (retinoic acid induced 14)
- ANKRD17 (ankyrin repeat domain 17)
- CASK (calcium/calmodulin dependent serine protein kinase)
- DDX60 (DExD/H-box helicase 60)
- FRMD5 (FERM domain containing 5)
- DSG2 (desmoglein 2)
- VGLL3 (vestigial like family member 3)
- AHNAK (AHNAK nucleoprotein)
- S100A10 (S100 calcium binding protein A10)
- TM4SF1 (transmembrane 4 L six family member 1)
- SYT1 (synaptotagmin 1)
- DSPP (dentin sialophosphoprotein)
- MACC1 (MET transcriptional regulator MACC1)
- RNF213 (ring finger protein 213)
- IFIT3 (interferon induced protein with tetratricopeptide repeats 3)
- INTS6 (integrator complex subunit 6)
- CALM1 (calmodulin 1)
- ATXN1 (ataxin 1)
- CDK13 (cyclin dependent kinase 13)
- TXNIP (thioredoxin interacting protein)
- RAD51B (RAD51 paralog B)
- SEC31A (SEC31 homolog A, COPII component)
- RPS19 (ribosomal protein S19)
- FBXL2 (F-box and leucine rich repeat protein 2)
- SP100 (SP100 nuclear body protein)
- RBM47 (RNA binding motif protein 47)
- EIF2AK2 (eukaryotic translation initiation factor 2 alpha kinase 2)
- RPLP2 (ribosomal protein lateral stalk subunit P2)
- ERBIN (erbb2 interacting protein)
- TJP1 (tight junction protein 1)
- SON (SON DNA and RNA binding protein)
- RRBP1 (ribosome binding protein 1)
- HMGA1 (high mobility group AT-hook 1)
- PALLD (palladin, cytoskeletal associated protein)
- PATJ (PATJ crumbs cell polarity complex component)
- RBMS3 (RNA binding motif single stranded interacting protein 3)
- TIMP2 (TIMP metallopeptidase inhibitor 2)
- KCNQ5 (potassium voltage-gated channel subfamily Q member 5)
- KRT19 (keratin 19)
- FTH1 (ferritin heavy chain 1)
- CUX1 (cut like homeobox 1)
- ASH1L (ASH1 like histone lysine methyltransferase)
- ZBTB38 (zinc finger and BTB domain containing 38)
- TEAD1 (TEA domain transcription factor 1)
- BAZ1A (bromodomain adjacent to zinc finger domain 1A)
- HMGA2 (high mobility group AT-hook 2)
- IFI6 (interferon alpha inducible protein 6)
- NABP1 (nucleic acid binding protein 1)
- RPL28 (ribosomal protein L28)
- NCEH1 (neutral cholesterol ester hydrolase 1)
- PMP22 (peripheral myelin protein 22)
- FER (FER tyrosine kinase)
- TBCA (tubulin folding cofactor A)
- NUFIP2 (nuclear FMR1 interacting protein 2)
- PGBD5 (piggyBac transposable element derived 5)
- TNFRSF21 (TNF receptor superfamily member 21)
